# Spatial Clustering Lead Concerted GSE122093 2

Organism: Homo sapiens
Source: Enrichr library RNAseq Automatic GEO Signatures Human
Set type: genes differentially expressed between conditions of a GEO RNA-seq study

Up-regulated or higher (250):
ABR ACTR1A ADAM19 ADD1 AFAP1L2 AHNAK2 AMIGO2 ANKLE2 ANO6 ANTXR2 ANXA8L1 APLP2 APP ARHGEF40 ATG13 ATOSB ATP8A2 ATP8B2 ATXN1 BACE1 BASP1 BEND6 BHLHE40 BMP1 BMPR2
BPGM BSDC1 BTBD7 BTG1 BTN2A1 CACNB3 CALCOCO1 CALD1 CCDC80 CCNG2 CCPG1 CD59 CDH2 CDK14 CERCAM CHPF2 CHST11 CHST15 CLSTN1 CMTM3 COL17A1 COL4A1 COL4A2 COL7A1 CSGALNACT1
CSRNP2 CTNNB1 CTSB CTTNBP2NL CYP27C1 CYTH1 DAPK3 DBN1 DCBLD1 DDAH2 DIXDC1 DKK1 DLGAP4 DNAAF9 DNAJB2 DUSP3 DYNC1LI2 ELK3 ELL2 ELMO2 ENC1 EPHB2 EXT2 FAM168A FAP
FBLIM1 FKBP9 FN1 FNDC3B FRMD6 FSTL3 GABARAPL1 GALNT6 GDI1 GNAI2 GNAS GNB5 GPAM GPAT4 GPR161 GRB10 HGSNAT HHAT HMGB3 HMOX1 HOXC6 HSF2BP HTRA1 IER3 IGF1R
IGFBP7 IL13RA1 IL32 ILK IRF9 ITGA5 ITGAV ITGB5 ITGB6 ITM2C IVNS1ABP KANK2 KANK4 KCTD11 KIF13A KIF3C KLF6 KLF7 KLHL5 KRT14 KRT6A LAMA3 LAMB3 LAMC2 LARP6
LEPROT LIPG LOX LPCAT2 LRP12 LRRN1 LTBP1 LTBP2 LUZP1 MAN2B2 MAP4 MAPKAPK2 MARK1 MCAM MFGE8 MLLT11 MLXIP MOB3B MRAS MRC2 MUM1 MXRA7 MYADM NAGK NAV1
NCF2 NDST1 NECAP2 NECTIN4 NEDD9 NFKBIZ NKX3-1 NOL4L NPLOC4 NUMBL OPTN ORAI2 OSTM1 P4HA2 PANX1 PARP12 PBXIP1 PCDHGB5 PDLIM7 PDPN PDXK PDZK1 PEA15 PGM2L1 PHLDB1
PHTF1 PI4K2A PIAS3 PIK3CD PLAU PMEPA1 PNMA1 PRICKLE2 PTK2 PTPN21 PTPRF PXDC1 QSOX1 RAB5B RAI14 RBM4B RHOBTB1 RIPK1 RNF121 ROS1 SEC14L2 SEMA3C SERPINE1 SERPINE2 SFXN3
SGK1 SH3PXD2B SIRPA SKIL SLC35B2 SLC38A7 SLC46A3 SLC9D1 SMIM14 SMTN SNAI2 SPINK6 SPOCK1 SRPX ST3GAL1 ST6GALNAC6 STIMATE SYNPO TAGLN2 TBC1D9 TENM4 TGFBI TGFBR1 TGM2 TIMP2
TMCC1 TMOD2 TNFAIP1 TP53INP2 TPM1 TPRG1L TPST1 TRIO TSPAN17 TUBA1A TUBA4A UBE2Q2 UBE2Z VAT1 VCAN VIM VMP1 VOPP1 VPS39 WBP1L YIPF3 ZFP36L1 ZNF827 ZNFX1 ZSWIM6

Down-regulated or lower (250):
SLCO4A1, TMEM97, INTS13, CYP4F12, CD55, LY6E, AIFM1, TAF5, PLA2G4A, APIP, SYNE3, SSRP1, SLIRP, RCL1, DNAJA3, KRT13, ANKRD33B, NAT10, KCNB2, GCSH, PCID2, ENTPD2, UQCRC2, KCNK5, GLB1L2,
ASS1, FBL, SARS2, GPHN, ETNK2, COX10, RGS16, HSPA9, MCCC2, SDHA, LYRM1, SEH1L, PDSS1, FAM216A, PPM1G, DHODH, SYN3, DLK2, SMKR1, CPVL, NOB1, TRMT10A, TBC1D30, CAMK2B, ABCC2,
TOMM22, LPIN1, PLS1, IMPDH2, GGCT, SORD, ALKBH2, LSM6, RPUSD4, CYP4F29P, PITPNC1, SUSD2, MRPS5, ATP5F1B, POLR1E, ADAM8, ZNF519, NPM3, SUPV3L1, FCMR, CYP4B1, DLD, SPRY2, PLAAT2, KRT4,
SNRPA, NUP210, THRB, UST, SDHD, ACAT1, MIPEP, ANKRD2, MTO1, FGFBP1, PCBD1, PM20D2, PNPO, RASSF5, LRPPRC, MARS2, CAPN8, AFG3L2, FAM162A, MRPS17, LY6K, PRMT3, B3GNT3, POLR1H, MARCO,
PCLAF, RPIA, MTIF2, MTARC1, SLC25A5, TIMM44, CCNA1, PCCB, SFXN4, CCNG1, MRPS15, MRPL46, DUSP9, BZW2, FRAS1, GPM6B, UPP1, KLHDC4, SDHAF3, SAPCD2, TUBE1, SLC48A1, GPI, HPSE, EXOSC3,
SLC43A1, ZBED3, OXA1L, ECM2, RBM11, GLRB, PSCA, SULT1E1, WDR12, SLC43A3, L2HGDH, CLPB, CPT2, RAD51C, MND1, CHCHD4, GPAT3, TACC2, LYAR, CA9, HK2, MRPS9, BCS1L, PHACTR3, RNF138,
EPB41L4B, AHCY, NUP160, UTP14A, RCC1, TSPYL2, ME2, LETMD1, PPARG, PFKM, COX15, CCNB1IP1, HSPE1, LAPTM5, DDIT4, HSDL2, TXLNG, STOML2, TMEM63C, RCSD1, GSR, FOS, CAMKMT, NALCN, MCCC1,
BAIAP2L2, SAAL1, ADORA2B, PRPF38A, CLYBL, RUVBL1, PKP2, AK2, PHLPP1, TFAM, SLC1A3, SMARCD2, MRPS33, NLE1, SRD5A3, CYP4F35P, VARS2, ATP5F1A, POLG2, XPA, GPD1L, HOGA1, MRPS18B, THG1L, MRPL39,
KLHL23, SLC16A5, POLR1C, ALDOC, QRFPR, TGM1, PPIF, MRPS30, MYC, MEST, GLS2, EXOSC7, HSPD1, TRAP1, PDCD2L, PDLIM2, HMGB2, TIMM21, SDHB, PDHA1, IMMP2L, DLAT, PLAC8, KCNQ5, LTA4H,
GREP1, TRMT11, GRPEL2, BDH1, KRT15, GTPBP10, SEMA3A, PADI2, NR1H3, PPARGC1B, PSPH, C1QBP, SYT12, XDH, IL20RA, EVA1C, POLR1B, NARS2, LIAS, AIF1L, GDA, MIX23, GRAMD2A, MRRF, SLC25A19

Study: GSE122093
